Campylobacter Concisus Pathotypes Baa GSE84335 1
Homo sapiens, Enrichr library RNAseq Automatic GEO Signatures Human

Study: GSE84335
Set type: genes differentially expressed between conditions of a GEO RNA-seq study

Up-regulated or higher (250):
ABCA2, AC006978.6, ADM, AFAP1L1, AGXT, AHNAK, AK4, ALDH3B1, ALDOA, ALDOC, ALOX5, ANKRD33, ANKRD37, ANKZF1, AQP1, ARL4D, ARLN, ARRDC3, AUTS2, AXL, BBX, BHLHE41, BMP6, BNIP3, BNIP3L,
C8orf58, CAV1, CCDC183, CCL28, CCN1, CCNG2, CEBPB, CELSR1, CGN, CIMAP1B, CNN3, COL1A2, COL27A1, COL5A1, COL6A3, CREG2, CRISPLD2, CSF1R, CYP1A1, CYP26A1, DAPK1, DARS1, DDIT4, DLL1, DOCK11,
DPP4, DPP7, DPY19L2P3, DSG2, DSP, EBI3, ECE1, EFHD2, EFNA3, EGFR, EGLN1, EGLN3, EHD2, ELL2, ELOVL7, ENC1, ENG, ENO1, ENO2, EPHA3, ERMP1, ERO1A, ERRFI1, ETS1, FAM13A,
FAM162A, FGF11, FHL2, FLNB, FLT1, FN1, FNIP1, FNIP2, FOS, FOSL2, FOXJ2, FOXO3, FSCN2, GALNT2, GAPDH, GAS1, GBE1, GOLGA8A, GPCPD1, GPI, GPRC5A, GPRC5B, GPRC5C, GSN, HEY1,
HILPDA, HIVEP2, HK2, HLA-V, HMGCL, HMOX1, HSF4, IGFBP3, IKZF2, IL10RA, IL6ST, INHA, INSIG2, IRS2, ITGA5, JAM3, KCNN1, KCTD11, KDM3A, KLF6, KRT17, LAMA1, LAMB3, LDHA, LHFPL6,
LIMCH1, LIMD1, LMNTD2, LNPK, LOXL2, LPIN3, MAP3K14, MAP3K8, MAPK8IP2, MARCKS, MEX3D, MGAT3, MINDY4, MMP11, MPI, MT1E, MT1F, MT1X, MT2A, MTFP1, MTSS2, MXI1, MYEOV, MYO18A, NABP1,
NAMPT, NCKIPSD, NDRG1, NEK6, NFIL3, NHLRC3, NPEPPS, NPPB, NREP, NRN1, OBSL1, P4HA1, P4HA2, PARD3, PARD3B, PCSK6, PDCD4, PDK1, PEDS1, PFKFB3, PFKFB4, PGAM1, PGK1, PGM1, PHF3,
PITPNC1, PKD1L2, PLAC8, PLCXD3, PLOD2, PNCK, PNRC1, POFUT4, PPFIA4, PPP1R3B, PPP1R3C, PRDM16, PREX1, PRODH, PROSER2, PRR15, RAB20, RBM43, RCSD1, RGL1, RHPN2, RIMKLA, RNF24, RORA, RRAGD,
SAMD5, SDK2, SEMA3C, SERPINB1, SERPINB6, SERPINF1, SLC16A3, SLC25A29, SLC25A36, SLC2A14, SLC35A3, SLC4A4, SLC5A3, SLCO2A1, SLCO4A1, SOCS3, SORL1, SOX9, SPAG4, SPNS2, ST3GAL1, STBD1, STC1, SYNE3, TGM2,
TIMP3, TMEM141, TMEM45A, TMEM61, TMPRSS4, TNNT3, TPD52, TPM1, TRAM2, TRIM14, TSC22D2, TVP23A, UAP1L1, UBE2Q2, UPK1A, VASN, VEGFA, WDR54, WSB1, YBX3, YEATS2, ZNF292, ZNF395, ZNF608, ZNRF2

Down-regulated or lower (250):
HSPE1, H2AX, TSPAN13, LARP4, RANGAP1, ATP5MC1, MPP1, LARGE2, UFD1, ARPC5L, HNRNPAB, MRPL4, WNK2, AEN, SAE1, RDH11, GPATCH4, ATXN7L3, PPRC1, PLXNA1, ATP6V0A2, GART, RAN, ELMO2, ANAPC7,
FTSJ3, MCM4, TCF7, NCLN, DHCR7, EIF5A, DNM1L, AKT1, LRP8, ACTR1A, BRMS1, NOL6, AMD1, MTATP6P1, MAP4K4, TREML2, HSPB1, PSMC4, MYBBP1A, ERMAP, SNRNP40, ESCO2, HID1, HSPD1, PAX7,
C11orf98, CCAR1, DNMT3B, TCOF1, MT-ND2, BRI3BP, PRDX1, HEATR3, MUM1, ILF2, ICMT, FABP5, TBX2, TBC1D16, SLC35B1, BICDL1, ACACA, LTV1, SP6, MXD4, TRAPPC4, PSME3, TGFB3, SRPK1, SRRT,
DNMT1, RRM2, SRM, DOLK, PSMD1, CCKBR, BZW1, VARS1, ADCY3, SIGMAR1, EMC8, SLC27A4, NFE2L3, NOP56, MRPL12, EYA2, LIG4, CDC25A, TCP1, SPINDOC, GALNT6, KPNA3, TMEM165, SLC7A6, PGAM5,
UBTF, STK38L, NUDC, CCNI2, RESF1, WDR62, ZBTB46, MICALL2, PSMD2, PAGE4, PNO1, CCT6A, CRELD2, E2F1, TRNT1, LGALS16, MTND2P28, PSMD14, HSPA4, SDF2L1, CHPF2, FLAD1, PDP1, FASN, UCHL1,
NSUN2, TIGAR, CHD4, PPIL1, PROM1, DDX46, AHSA1, DCTPP1, TRAPPC14, IGDCC3, ABCF2, RUVBL1, CXCL14, ARVCF, NOP2, LETM1, TTC7A, CAMKK2, HSPH1, PNP, PODXL, WDR77, PA2G4, NR2F2, KIF1C,
BOP1, DYNLL2, ACP3, DNAJA1, CHORDC1, ATAD3A, VCP, PSMC5, TOR3A, FDFT1, LMNB1, DDIAS, CRABP2, JPT1, HYOU1, EEF2KMT, TLE3, TOMM40, NPLOC4, PHOSPHO1, MAT2A, HEATR5A, DNAJB11, CLUH, CCDC137,
LYAR, FEN1, ACAT2, CENPO, LRRC45, DDX5, SNX19, KCNK5, SLC52A2, NME1, HMGCS1, SIRPA, PYGB, RRBP1, PSMD11, ACLY, MT-CO3, LRRC59, NOLC1, RFX5, TEAD2, MT-CO2, PSMC3, HNRNPM, KPNA2,
SRSF2, NCAPH, MTA2, ARPC1B, PSMA7, CCDC86, KRT23, BMS1, HSPA8, PRR9, SLC7A8, AKIRIN1, ZMPSTE24, PCNA, CCR7, DIAPH1, CDKN1C, MT-ATP8, LMNB2, PCNX3, HIP1R, DDX21, TUBA1B, PUS1, ADRM1,
IL1R1, FABP5P7, DKC1, UHRF1, S1PR3, ATAD3B, CDC6, MARCKSL1, STIP1, NOP9, DHCR24, SLC19A1, CYCS, CLSPN, TUBG1, GFUS, RABEPK, NAA15, KRT80, CCT5, PSME4, MIMS2, CCT3, TEX30, ZFTA
